Organism: Homo sapiens
Source: Enrichr library LINCS L1000 Chem Pert
Set type: genes differentially expressed after treatment with a drug or compound
Resource: https://clue.io/

Up-regulated or higher (30):
- ID4 (inhibitor of DNA binding 4)
- RBPMS (RNA binding protein, mRNA processing factor)
- IGF1R (insulin like growth factor 1 receptor)
- HSPG2 (heparan sulfate proteoglycan 2)
- SERPINA6 (serpin family A member 6)
- TAF6 (TATA-box binding protein associated factor 6)
- CDK10 (cyclin dependent kinase 10)
- NPAS2 (neuronal PAS domain protein 2)
- DSN1 (DSN1 component of MIS12 kinetochore complex)
- IL12A (interleukin 12A)
- DELEC1 (deleted in esophageal cancer 1)
- AMFR (autocrine motility factor receptor)
- DDX52 (DExD-box helicase 52)
- IMPG1 (interphotoreceptor matrix proteoglycan 1)
- EIF4B (eukaryotic translation initiation factor 4B)
- FGFR4 (fibroblast growth factor receptor 4)
- ITGA4 (integrin subunit alpha 4)
- ARFGAP1 (ARF GTPase activating protein 1)
- TCP10L (t-complex 10 like)
- ESR1 (estrogen receptor 1)
- PSMC6 (proteasome 26S subunit, ATPase 6)
- KALRN (kalirin RhoGEF kinase)
- HMGA2 (high mobility group AT-hook 2)
- CD4 (CD4 molecule)
- NRXN2 (neurexin 2)
- ABCC8 (ATP binding cassette subfamily C member 8)
- BET1 (Bet1 golgi vesicular membrane trafficking protein)
- CYP1A2 (cytochrome P450 family 1 subfamily A member 2)
- HACL2 (2-hydroxyacyl-CoA lyase 2)
- DEPTOR (DEP domain containing MTOR interacting protein)

Down-regulated or lower (27):
- GZMK (granzyme K)
- EXO5 (exonuclease 5)
- AOX1 (aldehyde oxidase 1)
- CALM1 (calmodulin 1)
- C2 (complement C2)
- ELK1 (ETS transcription factor ELK1)
- ALX3 (ALX homeobox 3)
- MISP (mitotic spindle positioning)
- BUB1 (BUB1 mitotic checkpoint serine/threonine kinase)
- B9D2 (B9 domain containing 2)
- ANKRD12 (ankyrin repeat domain 12)
- ADAR (adenosine deaminase RNA specific)
- DPH5 (diphthamide biosynthesis 5)
- ALDH18A1 (aldehyde dehydrogenase 18 family member A1)
- BMP2K (BMP2 inducible kinase)
- FOXG1 (forkhead box G1)
- FOS (Fos proto-oncogene, AP-1 transcription factor subunit)
- IGFBP1 (insulin like growth factor binding protein 1)
- ARRB2 (arrestin beta 2)
- CORO1A (coronin 1A)
- HAX1 (HCLS1 associated protein X-1)
- MTCL1 (microtubule crosslinking factor 1)
- CDKN2AIP (CDKN2A interacting protein)
- CENPM (centromere protein M)
- BMAL1 (basic helix-loop-helix ARNT like 1)
- CCDC15 (coiled-coil domain containing 15)
- DPM3 (dolichyl-phosphate mannosyltransferase subunit 3, regulatory)

Gene list: CPC012 ASC 24H-pd 00735-10.0
